# Increased drug resistance in PANC-1, Gemcitabine 25.0 nM

Organism: Homo sapiens
Source: BioGRID ORCS
Library: GECKO v2 (CRISPRn, knockout, Cas9)
Format: Pool, positive selection
Genes scored: 20620
Analysis: Log2 Fold Change (L2FC)
Hit criterion: Score.2 (p-Value) < 0.01
Study: Ramaker RC (2021), PMID 34049503

KO of the hit gene results in increased resistance to gemcitabine in a PANC-1 cell background

Hits (231):
GPRASP1, ADAMTS15, DNMT3B, MMP2, WDR25, GPRC5B, MIR6716, LRRC75A, RS1, MIR548F2, UPF3A, PRY2, MRPS7, FGF1, 100616448, TTLL5, ANKRD34A, EIF3K, MIR3195, TRMT9B, KRTAP5-5, PARVA, ETNK2, TSACC, MYD88,
CNTNAP3, IQUB, 100616217, MIR6891, ATP9B, MIR4780, TRNAU1AP, H2AJ, MYO1B, PAPSS2, MIR3137, DIPK2A, C18orf54, MIR4297, RPP25L, DOLK, HOXB9, ZCWPW1, ZNF230, MIR3714, POLR3K, MIR376C, MCTP1, MIR4706, MAML1,
FBLIM1, MIR3180-3, BSN, APOL6, ZNF41, WIPI2, PDXK, TMEM115, RAP2B, MIR30C2, MIR5705, MIR663A, SEC22C, GCM1, SENP7, ALG5, CTNND2, ATAD1, DACT3, CDK5R2, TCF7, TRIM54, MIR5197, SRSF1, GFRAL,
BPIFA3, PLAC8, SLC25A2, MIR6078, CHST12, FNTA, MIR5187, MIR4499, FAM161B, SCAND1, SEH1L, CLDN22, C11orf87, LYSMD3, ELF2, RIC8A, MIR1289-1, MIR611, MIR4534, CDK17, CALML5, CRB2, YBX3, HMBS, CCDC172,
DVL2, LINGO4, SLC38A4, LMO3, MIR4453, PFKM, CTAGE1, NUTM1, SLC22A17, LAMC2, FBXO46, EFHB, SLC22A5, TTLL3, SRGAP2, PCGF1, DUSP8, TPBGL, MIR1282, MIR564, RPS15, ARL9, PSAP, ASTN2, PEX5,
PRIMA1, TBK1, CLINT1, MIR8063, WDSUB1, JUN, LBH, BOD1L1, TIPE1, MIR622, KLHL8, SDCBP2, CTPS2, DPEP2, MIR6869, USF2, PRXL2C, MIR8082, FSTL4, FIGLA, MIR130B, FASTKD2, IKBKE, XKR3, MIR487A,
RAB8B, MIR6812, MIR2681, KDM5C, CASP9, MIR1247, VAV1, PLPP7, MIR4649, FAM222A, ZACN, DAB1, SPATA2, SLC25A31, EIF3H, DTX4, VSX1, PYDC1, THUMPD2, FOXB2, PHYH, AIFM2, B4GALT2, OR2T27, LRCH4,
MIR6781, CYP24A1, CSRNP3, MIR1234, MSH2, SRD5A3, MIR4750, TRIM58, MIR4714, SELENOO, TNP2, TNKS2, TBC1D14, MIR206, DNAJC28, ITGA9, ARHGEF6, ZNF267, B3GNT2, CDK14, MIR217, NCOA6, PDZD7, TMEM183A, LY6G5C,
KRT12, C11orf96, MIR6814, CORO1A, MLL4, PPP6R1, CSTA, MIR4451, TEX13B, MIR625, MIR4309, MIR4651, MIR8061, MIR1972-1, KLHL17, MIR4686, KEL, SLC47A2, CEACAM1, MIR1469, SMIM48, SELENOH, KRTAP19-2, PCDH17, LCE1D,
NMNAT2, CDC23, TBC1D24, OR5B12, TLCD4, NBR1

Cells: PANC-1 (Pancreatic Cancer Cell Line)
Setup: Drug Exposure, 14 Days, Gemcitabine 25.0 nM
Phenotype: response to chemicals
